STAT6
Homo sapiens, Enrichr library LINCS L1000 CRISPR KO Consensus Sigs

Set type: genes differentially expressed after knockdown, knockout, mutation or overexpression of the named gene
Resource: https://maayanlab.cloud/sigcom-lincs/#/Download

Up-regulated or higher (244):
STEAP1, PDLIM4, CLCA4, ANXA6, PSCA, NES, CX3CR1, KLHL41, MAL, TMT1A, ECM2, SLC2A3, SPINK4, IARS2, CRIP1, TRIB2, SLC26A3, FABP7, COQ8A, TNNI2, EGR3, CYBA, TENT5A, PDZRN3, GPM6B,
IGFBP2, THBS1, DKK1, MYBPC1, CRYAB, PTPRZ1, ADI1, WWTR1, DLK1, EMP1, FBLN5, TF, PODXL, NPTX2, COPS7A, DEPP1, TPM3, IKBKE, PLA2G2A, AQP3, SDF4, LAMB1, AOX1, SPRY4, AZGP1,
C1S, CIB1, KRT15, ATRAID, PROM1, PLP1, FXYD3, GPX1, CXCL12, OLFML3, KRT19, ROBO1, SHOX2, ABCA8, TFF3, DOK5, CHL1, UGT2B28, FCGBP, PLSCR4, KLK11, SFRP1, TSPAN8, PTPRN2, NLGN4X,
CNR1, LGALS3BP, MYL2, C1R, SSPN, ACTN2, SOD3, MYL1, ACTA1, PLLP, SGCE, SCRG1, FMO1, DLC1, MYOZ2, TTN, GAP43, IL17RB, NDN, SERPINA5, APOA2, MAGEA12, L1CAM, TMEM158, CSRP3,
NID1, ATP2A1, TFF1, CD99, NAMPT, SLC2A10, MAGEA1, COLEC12, AGT, NRN1, SERPINE2, SLPI, SELENOW, PLCE1, TNNT1, GABRP, PDGFRA, MT1M, APOD, CYTL1, CD59, C3, CDKN2C, NT5E, E2F2,
MIA, DCN, OGN, HLF, COL9A3, TNNC2, PCSK1, PTX3, RTN2, LGALS3, COG2, PENK, RHOBTB3, FRZB, DMD, ISLR, NPY1R, ABHD6, ZIC1, CFH, SRPX, FABP4, SOX10, PUDP, TNNC1,
HMGCS2, ADD3, USP11, KDELR3, C7, AGR2, DNAJA3, KLF2, GAS1, GPC3, PMP2, WNT5A, AK1, RELN, PEG10, CFI, MYBPC2, PKIA, MYH2, TMEM100, BAMBI, PAPSS2, PADI2, RPA2, QPRT,
SECTM1, ID3, HSD17B2, PEG3, THBS4, GREB1, NRCAM, ITM2A, FMOD, LAMA2, S100P, MAGEA6, LPL, PUF60, LIMA1, DHRS2, COLEC11, CKM, NMI, MAGEA3, SPRY2, TPPP3, PLAC8, MB, ASS1,
EFEMP1, ATF3, EMP2, S100B, JAM3, RBP1, SLC4A4, REEP1, BIN1, TMOD1, EEF1A2, ABAT, PHLDA1, STMN2, GLT8D2, DRC9, TIMP3, AHSG, TNNI1, DCT, MT3, LUM, RER1, MYH3, SERPINA3,
LRRC17, SMPX, SLC26A2, GATM, PSMB10, TM4SF1, TFPI, ANK2, TYRP1, SLN, MYOT, IGFBP4, LDB3, HEY1, RGL1, ENO3, FABP1, CDH19, STAP2

Down-regulated or lower (246):
HSPA13 CXCL11 CYBB SACS JMJD1C PLXNB1 HYOU1 SLC39A8 S100A2 RNASE2 SULT1C2 FCER1G SFTPC TPSAB1 THOC2 PKD2 MPO EIF5B DEGS1 GALNT14 RIPOR2 KRT6A MDM2 GAB2 SLAMF8
ZNF430 CYFIP2 RAPGEF2 RAB3B DACH1 PTHLH SLC6A8 CD2 LUC7L3 GAL3ST1 UCHL1 NQO2 COL4A5 DEFB1 CST7 RERE ADAMDEC1 ARID4B RBM26 MICAL2 MYRF PUM1 REV1 RNASE3 FBN2
SAXO6 MED13 NFKBIE ITGA3 SEC62 RSF1 CXCL10 PIAS1 SERPINB9 CD151 FBP1 BID SH3BGRL PIK3R1 RBM25 CPA3 GZMK TMEM63A KLF7 PKP4 SLC7A11 SLC7A1 TMEM131 RGS5 NAGK
MAN2A1 ANKRD11 LYZ GJA1 LGALS2 MICALL1 SLC31A2 RASA4 QPCT AR FGD6 POLG2 FPR3 CAMP NETO2 SHTN1 KLF13 CCL19 AGTPBP1 ZMYM2 SFTPA2 SEC61B POU2F1 ENO2 GGCT
SEL1L3 COXFA4L2 GZMA MS4A1 RESF1 MNDA TNFAIP8 SEMA4A CCDC92 LDOC1 USP25 CHIT1 CERS6 CYTIP WT1 CSF3R LTA4H FBXW7 SRC TFEC RAB32 ELANE GRB14 MTF2 TNC
CXCL9 NUSAP1 PLEK CUX1 MCOLN1 ACTN1 SPRR1B GZMB PDGFC RBM4 IGSF6 ATP8B1 ZNF589 FEM1B CCL18 TPSB2 ZNF652 CHD9 RNASE6 ADAT1 SEC61G CTBP2 PNN HAL N4BP2L2
KRT18 ATF7IP CIAO3 GPATCH8 LRRFIP1 RTN1 RPS6KB1 KIF14 UPF2 PHIP SPART RRBP1 JADE1 SIRT3 MAP7 TLR2 ZNF721 BLNK PLAU PF4 EIF2AK3 RNF130 NVL SLC7A7 CXADR
MIS18BP1 CDH6 REG1A LSM5 MMP9 NUP107 CD200 DTX4 TGM2 PFKL GRB7 PCP4 AZU1 CTSG SFTPD PRKACB FCN1 IKZF1 EMX2 ZMIZ1 FYB1 CSTA FNBP1L MS4A3 FUBP1
PNISR FADS2 NFE2L3 CDK2AP2 BTG3 F5 VWF AIM2 CORO1C SLC3A1 ABHD4 SFN KDR STK39 S100A12 AHNAK2 HAUS2 TUT4 PAK1 SELL S100A9 CXCL13 ANO10 RGS13 KBTBD11
PLA2G7 ESR1 TLE4 STX3 FRS2 HLA-DQA1 IDO1 SLC19A1 STK26 SLAMF7 RIT1 SIRPA PLXNC1 GNAQ TXNDC9 GPR183 GCA SLC16A1 FZD5 VEGFA P2RY13
